Set: CPC015 ASC 24H-methoprene acid-10.0
Species: Homo sapiens
Database: Enrichr library LINCS L1000 Chem Pert
Set type: genes differentially expressed after treatment with a drug or compound
Resource: https://clue.io/

Up-regulated or higher (22):
ADAP1, ADRA1A, ASB8, CRYGB, DTNA, EXT1, HAVCR1, HUS1, IL16, INTS9, ITCH, ITGBL1, KAT8, KAZALD1, NRSN2, NRTN, NUDT7, PDE4DIP, PRNP, PTMA, TCF12, ZBTB35

Down-regulated or lower (33):
PAX8 ARHGEF7 ZNF395 ADH5 ATP6V0A2 HLA-DRA AGXT BECN1 ASGR2 APOC4 AKT1 ANK2 CDKN2D MTCL1 CLPP CIB2 ENPP1 ASAP3 TIMCC ADCY2 GNAT1 CEP85 TMEM230 IDH2 CPS1-IT1
NFE2L2 CDC14B STX4 CPS1 CD7 ARHGAP25 PNLIPRP2 FAM135A
